Organism: Homo sapiens
Source: Harmonizome dataset CMAP Signatures of Differentially Expressed Genes for Small Molecules
Set type: small molecule perturbation
Association: gene-small molecule associations by differential expression of gene following small molecule perturbation
Measurement: gene expression by microarray

Increased expression (100):
- ARTN (artemin)
- GBP2 (guanylate binding protein 2)
- FUS (FUS DNA/RNA binding protein)
- SIPA1 (signal-induced proliferation-associated 1)
- CLCF1 (cardiotrophin like cytokine factor 1)
- AMACR (alpha-methylacyl-CoA racemase)
- DAB2 (DAB adaptor protein 2)
- PCDHA6 (protocadherin alpha 6)
- PGR (progesterone receptor)
- COQ8B (coenzyme Q8B)
- CFAP45 (cilia and flagella associated protein 45)
- FBXO21 (F-box protein 21)
- QKI (QKI, KH domain containing RNA binding)
- VGF (VGF nerve growth factor inducible)
- CREB1 (cAMP responsive element binding protein 1)
- AQP3 (aquaporin 3 (Gill blood group))
- KCNAB1 (potassium voltage-gated channel subfamily A regulatory beta subunit 1)
- CSPP1 (centrosome and spindle pole associated protein 1)
- BMAL1 (basic helix-loop-helix ARNT like 1)
- FMOD (fibromodulin)
- FCER1G (Fc epsilon receptor Ig)
- DGKE (diacylglycerol kinase epsilon)
- CD34 (CD34 molecule)
- THRAP3 (thyroid hormone receptor associated protein 3)
- ELOVL2 (ELOVL fatty acid elongase 2)
- KIAA0040 (KIAA0040)
- PKN1 (protein kinase N1)
- CACNG1 (calcium voltage-gated channel auxiliary subunit gamma 1)
- UBE3B (ubiquitin protein ligase E3B)
- DCBLD2 (discoidin, CUB and LCCL domain containing 2)
- MAP4K1 (mitogen-activated protein kinase kinase kinase kinase 1)
- PLAU (plasminogen activator, urokinase)
- SLC23A2 (solute carrier family 23 member 2)
- PPP1R14D (protein phosphatase 1 regulatory inhibitor subunit 14D)
- ARRB1 (arrestin beta 1)
- DDX3X (DEAD-box helicase 3 X-linked)
- SCAND2P (SCAN domain containing 2 pseudogene)
- PLAAT2 (phospholipase A and acyltransferase 2)
- SPOCK2 (SPARC (osteonectin), cwcv and kazal like domains proteoglycan 2)
- RGS12 (regulator of G protein signaling 12)
- KCNIP1 (potassium voltage-gated channel interacting protein 1)
- PLXNA1 (plexin A1)
- ANGPT4 (angiopoietin 4)
- PDE3B (phosphodiesterase 3B)
- TNFRSF8 (TNF receptor superfamily member 8)
- BRF1 (BRF1 general transcription factor IIIB subunit)
- RRN3P1 (RRN3 pseudogene 1)
- ITPK1 (inositol-tetrakisphosphate 1-kinase)
- RAB6A (RAB6A, member RAS oncogene family)
- MEAK7 (MTOR associated protein MEAK7)
- ZNF75D (zinc finger protein 75D)
- NDRG2 (NDRG family member 2)
- JHY (junctional cadherin complex regulator)
- FGFR3 (fibroblast growth factor receptor 3)
- OTUD4 (OTU deubiquitinase 4)
- ADM (adrenomedullin)
- HMG20B (high mobility group 20B)
- PLD2 (phospholipase D2)
- AHNAK (AHNAK nucleoprotein)
- ZNF318 (zinc finger protein 318)
- CAMSAP1 (calmodulin regulated spectrin associated protein 1)
- PRKCE (protein kinase C epsilon)
- INHBA (inhibin subunit beta A)
- MED31 (mediator complex subunit 31)
- PHLDB1 (pleckstrin homology like domain family B member 1)
- CDKN2D (cyclin dependent kinase inhibitor 2D)
- ELAVL3 (ELAV like RNA binding protein 3)
- ZFTRAF1 (zinc finger TRAF-type and ring finger containing 1)
- C1orf105 (chromosome 1 open reading frame 105)
- ANGEL2 (angel homolog 2)
- ZC3H7B (zinc finger CCCH-type containing 7B)
- GDAP1 (ganglioside induced differentiation associated protein 1)
- EPS8L1 (EPS8 signaling adaptor L1)
- IGHMBP2 (immunoglobulin mu DNA binding protein 2)
- DNAJC4 (DnaJ heat shock protein family (Hsp40) member C4)
- CFAP69 (cilia and flagella associated protein 69)
- ICOSLG (inducible T cell costimulator ligand)
- AKAP6 (A-kinase anchoring protein 6)
- UTP18 (UTP18 small subunit processome component)
- GLRX3 (glutaredoxin 3)
- GULP1 (GULP PTB domain containing engulfment adaptor 1)
- PLEKHO2 (pleckstrin homology domain containing O2)
- HSPG2 (heparan sulfate proteoglycan 2)
- SLC9A5 (solute carrier family 9 member A5)
- INCENP (inner centromere protein)
- LSP1 (lymphocyte specific protein 1)
- PSG6 (pregnancy specific beta-1-glycoprotein 6)
- KCNH2 (potassium voltage-gated channel subfamily H member 2)
- DIXDC1 (DIX domain containing 1)
- FANCA (FA complementation group A)
- DDX28 (DEAD-box helicase 28)
- SPRED2 (sprouty related EVH1 domain containing 2)
- GOLGA8B (golgin A8 family member B)
- ZIC3 (Zic family zinc finger 3)
- BUB1 (BUB1 mitotic checkpoint serine/threonine kinase)
- BIRC3 (baculoviral IAP repeat containing 3)
- TAF4B (TATA-box binding protein associated factor 4b)
- CNTNAP2 (contactin associated protein 2)
- ZNF286A (zinc finger protein 286A)
- ING4 (inhibitor of growth family member 4)

Decreased expression (98):
- DTX2 (deltex E3 ubiquitin ligase 2)
- RAB3IL1 (RAB3A interacting protein like 1)
- PRR4 (proline rich 4)
- RIN1 (Ras and Rab interactor 1)
- UBQLN4 (ubiquilin 4)
- ZFP69B (ZFP69 zinc finger protein B)
- TRAPPC2 (trafficking protein particle complex subunit 2)
- CAPG (capping actin protein, gelsolin like)
- MUC3B (mucin 3B, cell surface associated)
- CIDEB (cell death inducing DFFA like effector b)
- FLJ21369
- KPNA5 (karyopherin subunit alpha 5)
- ERN2 (endoplasmic reticulum to nucleus signaling 2)
- BHLHE41 (basic helix-loop-helix family member e41)
- PIGN (phosphatidylinositol glycan anchor biosynthesis class N)
- CEL (carboxyl ester lipase)
- SDC3 (syndecan 3)
- NEUROD1 (neuronal differentiation 1)
- ZNF701 (zinc finger protein 701)
- IMPACT (impact RWD domain protein)
- ELSPBP1 (epididymal sperm binding protein 1)
- TMEM212 (transmembrane protein 212)
- PRKACG (protein kinase cAMP-activated catalytic subunit gamma)
- TRPC5 (transient receptor potential cation channel subfamily C member 5)
- CGREF1 (cell growth regulator with EF-hand domain 1)
- CNR2 (cannabinoid receptor 2)
- FARP2 (FERM, ARH/RhoGEF and pleckstrin domain protein 2)
- OTUB2 (OTU deubiquitinase, ubiquitin aldehyde binding 2)
- LOC202181
- HDAC11 (histone deacetylase 11)
- EGFL7 (EGF like domain multiple 7)
- SLC8B1 (solute carrier family 8 member B1)
- PLAT (plasminogen activator, tissue type)
- PIGH (phosphatidylinositol glycan anchor biosynthesis class H)
- SPTLC3 (serine palmitoyltransferase long chain base subunit 3)
- MINDY3 (MINDY lysine 48 deubiquitinase 3)
- EIF5A2 (eukaryotic translation initiation factor 5A2)
- TIGD6 (tigger transposable element derived 6)
- EXO5 (exonuclease 5)
- GNG4 (G protein subunit gamma 4)
- SAA3P (serum amyloid A3, pseudogene)
- PAIP2B (poly(A) binding protein interacting protein 2B)
- KYAT1 (kynurenine aminotransferase 1)
- CORT (cortistatin)
- TRAIP (TRAF interacting protein)
- IFT140 (intraflagellar transport 140)
- PRKAB2 (protein kinase AMP-activated non-catalytic subunit beta 2)
- TEP1 (telomerase associated protein 1)
- PELI1 (pellino E3 ubiquitin protein ligase 1)
- SKI (SKI proto-oncogene)
- MUC3A (mucin 3A, cell surface associated)
- OR7E156P (olfactory receptor family 7 subfamily E member 156 pseudogene)
- PDE6B (phosphodiesterase 6B)
- PMEL (premelanosome protein)
- STAG3L1 (STAG3 cohesin complex component like 1 (pseudogene))
- LRP3 (LDL receptor related protein 3)
- KLK5 (kallikrein related peptidase 5)
- ZNF652 (zinc finger protein 652)
- ARHGAP4 (Rho GTPase activating protein 4)
- MBL1P (mannose binding lectin 1, pseudogene)
- VASH1 (vasohibin 1)
- RAB3D (RAB3D, member RAS oncogene family)
- LRRC61 (leucine rich repeat containing 61)
- PTPRS (protein tyrosine phosphatase receptor type S)
- ITGA3 (integrin subunit alpha 3)
- SAMD9 (sterile alpha motif domain containing 9)
- DEAF1 (DEAF1 transcription factor)
- ATP11B (ATPase phospholipid transporting 11B (putative))
- ZNF446 (zinc finger protein 446)
- NAA80 (N-alpha-acetyltransferase 80, NatH catalytic subunit)
- LY6D (lymphocyte antigen 6 family member D)
- RGS19 (regulator of G protein signaling 19)
- VEGFB (vascular endothelial growth factor B)
- RPGRIP1L (RPGRIP1 like)
- CAMK1 (calcium/calmodulin dependent protein kinase I)
- NOL10 (nucleolar protein 10)
- LARP6 (La ribonucleoprotein 6, translational regulator)
- CLCN6 (Cl-/H+ antiporter 6)
- UPK2 (uroplakin 2)
- KRT86 (keratin 86)
- ARHGEF17 (Rho guanine nucleotide exchange factor 17)
- PIP5K1C (phosphatidylinositol-4-phosphate 5-kinase type 1 gamma)
- LINC03124 (long independently transcribed non-coding RNA 3124)
- RELB (RELB proto-oncogene, NF-kB subunit)
- SF3A2 (splicing factor 3a subunit 2)
- ATP8B2 (ATPase phospholipid transporting 8B2)
- GLRA1 (glycine receptor alpha 1)
- NEUROD4 (neuronal differentiation 4)
- POMT2 (protein O-mannosyltransferase 2)
- BAG4 (BAG cochaperone 4)
- CADPS2 (calcium dependent secretion activator 2)
- EHD3 (EH domain containing 3)
- KRT31 (keratin 31)
- KDM8 (lysine demethylase 8 (putative))
- ZFHX3 (zinc finger homeobox 3)
- CSF1R (colony stimulating factor 1 receptor)
- FBXO31 (F-box protein 31)
- BFSP1 (beaded filament structural protein 1)

Gene set: trimethoprim-4701
